# NLGN3

Organism: Homo sapiens
Source: CM4AI KOLF21J CRISPRi Gene Perturbation Atlas, Harmonizome

Up-regulated genes (237):
HNF1B, NFAM1, ANKRD33, HK3, GALP, TBX5, CLDN9, NUTM2B, PRB4, AOC1, CLCC1, WDR93, DLX3, MISP, ACKR5, OPN1LW, ATG16L1, GDPD3, TRMT6, GPBAR1, TXNL4B, RNASE13, PRR18, SLC9A2, CBY2,
ABCA6, LPCAT1, PSIP1, CXCR6, TNNI2, CAPNS2, CIMIP4, OR8D4, KLK11, FGF10, SUPT20HL1, ATP1B2, RBMS3, TSPAN32, CHRM4, CER1, SCRT2, PNMA6F, CES3, ATP6V0B, SLC22A15, KCNJ9, CD34, TXNIP, CXCR4,
DUOXA1, REN, EPHX3, TACR2, PDE9A, SPAG8, RGS8, WDR5B, CEPT1, SLC39A5, TBC1D3L, RAB3IP, MAGEC3, TFRC, HPSE2, BIRC3, LIN7B, PRPH, ADGRG6, ACTR3C, PTPN22, SPATA31G1, SPIC, C17orf78, OR4N2,
SAMD15, ABCC3, AQP4, C20orf202, HBM, OR13G1, APOBEC4, ABCA1, SLC6A12, RHCG, EMP1, PLEKHH3, SLC25A37, EMX2, C1orf87, RAX, CPB1, GREM1, PRICKLE4, C9orf43, DGCR6, REM1, MEOX2, QPCTL, MDFIC2,
ZNF324B, RHAG, TESK1, TAS2R31, SHOX2, SCGN, NRIP3, MYL5, KISS1, IBSP, CLINT1, LRRC70, CREB3L3, CELF6, ZNF224, OR14A2, COMTD1, ACSM1, PIK3CG, SERTM1, CXCL2, GTSF1, TSPO2, ADAMTSL5, MAB21L2,
DHRSX, CTTNBP2NL, SPRR2F, TMEM176B, RTF1, ALDH3B2, RASGEF1C, BST1, UBA5, NECTIN4, MMP2, GATA1, GSTA3, NAA60, LOC124905976, EOMES, CPXCR1, ARFGAP2, KCNE2, DDTL, PRSS33, CIMIP2B, PPP1R3G, NOPCHAP1, HMX1,
SKOR2, NR5A1, TP53INP2, RRAD, CD19, ISLR, TMIGD2, IL12RB1, GCKR, MIEF2, TARM1, POPDC2, TXLNB, S100A2, CRKL, ZDHHC11B, STING1, ZPLD1, GPRC5A, SRPK3, SPDYE6, LGALS4, ANKS4B, GARIN1A, KLRF1,
BNC1, CLRN1, ADAM29, NANOS3, SLC6A13, RCAN2, ASB12, FGR, MUC22, KLHL35, VAV1, WFDC13, RIPPLY3, UNC13C, CCDC198, APOF, OR13A1, ALDH1L1, FANCF, SETSIP, SLC4A1, ABCB4, CCNI2, LRRC66, C3orf80,
UTS2B, TEX101, SPEF1, CYP1A2, RNASE11, TRIM7, SMIM31, DPY19L3, UGT2B7, NRSN1, PTPRQ, SYNE3, SLC25A34, STARD6, JPH1, CGGBP1, KRT222, MAL, MS4A3, PUM2, PRSS57, ARMH2, RSAD2, TAS2R50, IZUMO1,
TRPC6, PRSS22, PRRT1B, TLX3, GDNF, SELPLG, LUC7L2, LY6G6D, EPX, DKK3, ENTPD3, S100B
